BRD-U70626184_BI-2536_HEPG2_24_h_3.33_um
Homo sapiens, Harmonizome dataset LINCS L1000 CMAP Signatures of Differentially Expressed Genes for Small Molecules

Set type: small molecule perturbation
Association: gene-small molecule associations by differential expression of gene following small molecule perturbation
Measurement: gene expression by L1000 assay

Increased expression (35):
1060P11.3, ACAT2, AKR1C1, ALDOC, ANXA3, ANXA6, ASNS, CRISPLD2, DDX3Y, DIPK1A, EGFL6, EIF1AY, ELOVL6, FDFT1, HLA-DPA1, HMGCS1, HOMER2, IFI44L, IGKC, KDM5D, LYZ, MEIS1, MSMO1, NRIP1, PHYH,
PIK3R1, RGS1, SCGB1A1, SEL1L3, SFN, SLC5A6, SQSTM1, TMEM97, TNFRSF21, WFDC2

Decreased expression (25):
- ACAA2 (acetyl-CoA acyltransferase 2)
- ADM (adrenomedullin)
- CA12 (carbonic anhydrase 12)
- CXCL14 (C-X-C motif chemokine ligand 14)
- E2F2 (E2F transcription factor 2)
- EPAS1 (endothelial PAS domain protein 1)
- EXOSC4 (exosome component 4)
- GAL (galanin and GMAP prepropeptide)
- GJA1 (gap junction protein alpha 1)
- INHBB (inhibin subunit beta B)
- IPO13 (importin 13)
- ITGA6 (integrin subunit alpha 6)
- KLK10 (kallikrein related peptidase 10)
- NDRG1 (N-myc downstream regulated 1)
- NMU (neuromedin U)
- PCK1 (phosphoenolpyruvate carboxykinase 1)
- PDZK1IP1 (PDZK1 interacting protein 1)
- PI3 (peptidase inhibitor 3)
- S100A7 (S100 calcium binding protein A7)
- SLC5A3 (solute carrier family 5 member 3)
- TGFBI (transforming growth factor beta induced)
- TOP2A (DNA topoisomerase II alpha)
- XIST (X inactive specific transcript)
- ZFP36L2 (ZFP36 like 2 zinc finger CCCH-type)
- ZMYM2 (zinc finger MYM-type containing 2)
